# Bicalutamide_SW 1271

Organism: Homo sapiens
Source: Harmonizome dataset Tahoe Therapeutics Tahoe 100M Perturbation Atlas
Set type: drug perturbation
Association: gene-drug perturbation associations by differential expression of gene following drug perturbation
Measurement: gene expression by RNA-seq

Bicalutamide perturbation in SW 1271 cell line (Tahoe Therapeutics)

Increased expression (100):
- ANKRD28 (ankyrin repeat domain 28)
- PABPC1 (poly(A) binding protein cytoplasmic 1)
- TPX2 (TPX2 microtubule nucleation factor)
- YAP1 (Yes1 associated transcriptional regulator)
- TOP2A (DNA topoisomerase II alpha)
- BIRC3 (baculoviral IAP repeat containing 3)
- TAF1D (TATA-box binding protein associated factor, RNA polymerase I subunit D)
- ZNF292 (zinc finger protein 292)
- HSP90AB1 (heat shock protein 90 alpha family class B member 1)
- RBM39 (RNA binding motif protein 39)
- MKI67 (marker of proliferation Ki-67)
- CENPF (centromere protein F)
- GOLGA4 (golgin A4)
- DIAPH3 (diaphanous related formin 3)
- PUM2 (pumilio RNA binding family member 2)
- ARHGEF12 (Rho guanine nucleotide exchange factor 12)
- CHD1 (chromodomain helicase DNA binding protein 1)
- SMC4 (structural maintenance of chromosomes 4)
- PDE4D (phosphodiesterase 4D)
- SETD5 (SET domain containing 5)
- BASP1 (brain abundant membrane attached signal protein 1)
- ANLN (anillin, actin binding protein)
- GAPDH (glyceraldehyde-3-phosphate dehydrogenase)
- NPM1 (nucleophosmin 1)
- YBX3 (Y-box binding protein 3)
- SMYD3 (SET and MYND domain containing 3)
- VMP1 (vacuole membrane protein 1)
- MRE11 (MRE11 double strand break repair nuclease)
- XPO1 (exportin 1)
- MIS18BP1 (MIS18 binding protein 1)
- FNIP1 (folliculin interacting protein 1)
- DSCAM (DS cell adhesion molecule)
- CEP295 (centrosomal protein 295)
- EEF1A1 (eukaryotic translation elongation factor 1 alpha 1)
- POLR2A (RNA polymerase II subunit A)
- NAMPT (nicotinamide phosphoribosyltransferase)
- DYNC2H1 (dynein cytoplasmic 2 heavy chain 1)
- FAM3C (FAM3 metabolism regulating signaling molecule C)
- ABL1 (ABL proto-oncogene 1, non-receptor tyrosine kinase)
- HNRNPA2B1 (heterogeneous nuclear ribonucleoprotein A2/B1)
- ASPM (assembly factor for spindle microtubules)
- ELL2 (elongation factor for RNA polymerase II 2)
- SREK1 (splicing regulatory glutamic acid and lysine rich protein 1)
- TXNIP (thioredoxin interacting protein)
- CALM2 (calmodulin 2)
- STK24 (serine/threonine kinase 24)
- TAF15 (TATA-box binding protein associated factor 15)
- ITPR2 (inositol 1,4,5-trisphosphate receptor type 2)
- BAZ2B (bromodomain adjacent to zinc finger domain 2B)
- PHF20 (PHD finger protein 20)
- CKAP5 (cytoskeleton associated protein 5)
- SEPTIN7 (septin 7)
- RABGAP1 (RAB GTPase activating protein 1)
- CENPE (centromere protein E)
- BCLAF1 (BCL2 associated transcription factor 1)
- NUP153 (nucleoporin 153)
- MCTP1 (multiple C2 and transmembrane domain containing 1)
- GOLT1B (golgi transport 1B)
- CKAP2 (cytoskeleton associated protein 2)
- NIPBL (NIPBL cohesin loading factor)
- DERA (deoxyribose-phosphate aldolase)
- SNX14 (sorting nexin 14)
- SYNE2 (spectrin repeat containing nuclear envelope protein 2)
- TAOK3 (TAO kinase 3)
- PPFIBP1 (PPFIB scaffold protein 1)
- NKTR (natural killer cell triggering receptor)
- JMJD1C (jumonji domain containing 1C)
- SPAG9 (sperm associated antigen 9)
- RSRC2 (arginine and serine rich coiled-coil 2)
- MYH9 (myosin heavy chain 9)
- TOP2B (DNA topoisomerase II beta)
- PRKDC (protein kinase, DNA-activated, catalytic subunit)
- SGO2 (shugoshin 2)
- GOLGB1 (golgin B1)
- TBC1D15 (TBC1 domain family member 15)
- PITPNC1 (phosphatidylinositol transfer protein cytoplasmic 1)
- RB1CC1 (RB1 inducible coiled-coil 1)
- LMO7 (LIM domain 7)
- HMGB2 (high mobility group box 2)
- CRIM1 (cysteine rich transmembrane BMP regulator 1)
- ITGB1 (integrin subunit beta 1)
- AKAP12 (A-kinase anchoring protein 12)
- ATP13A3 (ATPase 13A3)
- USP47 (ubiquitin specific peptidase 47)
- NCAPD2 (non-SMC condensin I complex subunit D2)
- ETS1 (ETS proto-oncogene 1, transcription factor)
- PDS5A (PDS5 cohesin associated factor A)
- PARP4 (poly(ADP-ribose) polymerase family member 4)
- TXNRD1 (thioredoxin reductase 1)
- STAT1 (signal transducer and activator of transcription 1)
- ERBIN (erbb2 interacting protein)
- R3HDM1 (R3H domain containing 1)
- DHX29 (DExH-box helicase 29)
- ZFR (zinc finger RNA binding protein)
- HDAC9 (histone deacetylase 9)
- APLP2 (amyloid beta precursor like protein 2)
- USP15 (ubiquitin specific peptidase 15)
- SMARCA5 (SNF2 related chromatin remodeling ATPase 5)
- DNER (delta/notch like EGF repeat containing)
- TENT2 (terminal nucleotidyltransferase 2)

Decreased expression (100):
TPT1, TMSB10, HSP90B1, PLOD2, KCNMA1, HMGA2, LDHA, PRKCA, FNDC3B, IGF2, HSPA5, ZC3HAV1, SERPINE2, LOC112694756, INTS6, MTHFD1L, ANGPTL4, CD55, PRR16, AHNAK, RAI14, PODXL, ANXA2, AGAP1, ERRFI1,
ZBTB20, COL5A1, BMPR2, PRSS23, PCED1B, ACTG1, ERO1A, AEBP2, GNPDA1, CDH4, ABTB2, FLNB, TM4SF1, NPAS2, SH3KBP1, DDX5, FLNA, PMEPA1, DENND1A, RNF213, UBE2E2, SLC25A37, SMURF2, GNB1, SLC38A2,
TRIO, IER3, KDM4B, CAVIN1, GPC5, CNOT2, NEDD4L, ZSWIM6, KLF12, MACF1, FARP1, TIMP1, PTK2, CCND1, RALY, SEMA4B, PURA, EXT1, UGGT2, FNDC3A, UBB, FMN1, PLEC, ASPH, ABR,
STXBP1, THBS1, PGK1, SERPINE1, POTEF, SLC35F3, SKI, SPOCK1, NAV3, BRIP1, LPP, N4BP2L2, S100A10, ITPR1, KLF3, TRIM56, ZFP36L1, YWHAB, CMIP, AHNAK2, LMNA, CANX, TIMP2, ITGA3, TRAF3
